# Flumatinib (mesylate)_J82

Organism: Homo sapiens
Source: Harmonizome dataset Tahoe Therapeutics Tahoe 100M Perturbation Atlas
Set type: drug perturbation
Association: gene-drug perturbation associations by differential expression of gene following drug perturbation
Measurement: gene expression by RNA-seq

Flumatinib (mesylate) perturbation in J82 cell line (Tahoe Therapeutics)

Increased expression (100):
- SERPINE1 (serpin family E member 1)
- MYH9 (myosin heavy chain 9)
- UGCG (UDP-glucose ceramide glucosyltransferase)
- TRIO (trio Rho guanine nucleotide exchange factor)
- ATP13A3 (ATPase 13A3)
- ABCA1 (ATP binding cassette subfamily A member 1)
- UBA6 (ubiquitin like modifier activating enzyme 6)
- ZNF841 (zinc finger protein 841)
- ADM (adrenomedullin)
- SET (SET nuclear proto-oncogene)
- HSP90AB1 (heat shock protein 90 alpha family class B member 1)
- NUP58 (nucleoporin 58)
- PPP1R15A (protein phosphatase 1 regulatory subunit 15A)
- PGK1 (phosphoglycerate kinase 1)
- TGFB2 (transforming growth factor beta 2)
- PDIA3 (protein disulfide isomerase family A member 3)
- PLK2 (polo like kinase 2)
- TMSB4X (thymosin beta 4 X-linked)
- ARGLU1 (arginine and glutamate rich 1)
- TOP2A (DNA topoisomerase II alpha)
- KLF7 (KLF transcription factor 7)
- PLIN2 (perilipin 2)
- MSN (moesin)
- ELL2 (elongation factor for RNA polymerase II 2)
- DLG1 (discs large MAGUK scaffold protein 1)
- H1-4 (H1.4 linker histone, cluster member)
- ZEB2 (zinc finger E-box binding homeobox 2)
- ENO1 (enolase 1)
- IGFBP3 (insulin like growth factor binding protein 3)
- RAI1 (retinoic acid induced 1)
- ADAM9 (ADAM metallopeptidase domain 9)
- ZNF292 (zinc finger protein 292)
- TPM3 (tropomyosin 3)
- SPTBN1 (spectrin beta, non-erythrocytic 1)
- PDS5B (PDS5 cohesin associated factor B)
- SRRM2 (serine/arginine repetitive matrix 2)
- NCOR2 (nuclear receptor corepressor 2)
- CALR (calreticulin)
- RAD23B (RAD23 nucleotide excision repair protein B)
- UACA (uveal autoantigen with coiled-coil domains and ankyrin repeats)
- STC2 (stanniocalcin 2)
- TPD52 (tumor protein D52)
- RAB8B (RAB8B, member RAS oncogene family)
- CCNL1 (cyclin L1)
- ZNF148 (zinc finger protein 148)
- KMT2E (lysine methyltransferase 2E (inactive))
- LAMC1 (laminin subunit gamma 1)
- PIAS2 (protein inhibitor of activated STAT 2)
- PLEC (plectin)
- SREK1 (splicing regulatory glutamic acid and lysine rich protein 1)
- HSP90AA1 (heat shock protein 90 alpha family class A member 1)
- NCKAP1 (NCK associated protein 1)
- AKAP12 (A-kinase anchoring protein 12)
- CRIM1 (cysteine rich transmembrane BMP regulator 1)
- RBM26 (RNA binding motif protein 26)
- SRRM1 (serine and arginine repetitive matrix 1)
- ZFP36L1 (ZFP36 like 1 zinc finger CCCH-type)
- PPME1 (protein phosphatase methylesterase 1)
- XPO1 (exportin 1)
- PLOD2 (procollagen-lysine,2-oxoglutarate 5-dioxygenase 2)
- HLTF (helicase like transcription factor)
- PTPN1 (protein tyrosine phosphatase non-receptor type 1)
- ERO1A (endoplasmic reticulum oxidoreductase 1 alpha)
- CEP250 (centrosomal protein 250)
- TFG (trafficking from ER to golgi regulator)
- STK4 (serine/threonine kinase 4)
- PKM (pyruvate kinase M1/2)
- PTPRJ (protein tyrosine phosphatase receptor type J)
- HNRNPU (heterogeneous nuclear ribonucleoprotein U)
- SLC12A8 (solute carrier family 12 member 8)
- ITGB1 (integrin subunit beta 1)
- ARRDC3 (arrestin domain containing 3)
- POTEF (POTE ankyrin domain family member F)
- LUC7L3 (LUC7 like 3 pre-mRNA splicing factor)
- HNRNPR (heterogeneous nuclear ribonucleoprotein R)
- DRAM1 (DNA damage regulated autophagy modulator 1)
- AXL (AXL receptor tyrosine kinase)
- STMN1 (stathmin 1)
- HNRNPA1 (heterogeneous nuclear ribonucleoprotein A1)
- MKI67 (marker of proliferation Ki-67)
- ECPAS (Ecm29 proteasome adaptor and scaffold)
- ITCH (itchy E3 ubiquitin protein ligase)
- PPP2R1A (protein phosphatase 2 scaffold subunit Aalpha)
- USP3 (ubiquitin specific peptidase 3)
- YWHAZ (tyrosine 3-monooxygenase/tryptophan 5-monooxygenase activation protein zeta)
- NUP153 (nucleoporin 153)
- RBPJ (recombination signal binding protein for immunoglobulin kappa J region)
- DENND5A (DENN domain containing 5A)
- TSR1 (TSR1 ribosome maturation factor)
- RTN4 (reticulon 4)
- NUMA1 (nuclear mitotic apparatus protein 1)
- SULF1 (sulfatase 1)
- RAB6A (RAB6A, member RAS oncogene family)
- BNIP3 (BCL2 interacting protein 3)
- RNF144B (ring finger protein 144B)
- SRP54 (signal recognition particle 54)
- JUN (Jun proto-oncogene, AP-1 transcription factor subunit)
- AFF1 (ALF transcription elongation factor 1)
- HILPDA (hypoxia inducible lipid droplet associated)
- YWHAG (tyrosine 3-monooxygenase/tryptophan 5-monooxygenase activation protein gamma)

Decreased expression (100):
- GAPDH (glyceraldehyde-3-phosphate dehydrogenase)
- HLA-B (major histocompatibility complex, class I, B)
- EXT1 (exostosin glycosyltransferase 1)
- FTL (ferritin light chain)
- HSPA5 (heat shock protein family A (Hsp70) member 5)
- FN1 (fibronectin 1)
- MT2A (metallothionein 2A)
- FTH1 (ferritin heavy chain 1)
- INTS6 (integrator complex subunit 6)
- NALF1 (NALCN channel auxiliary factor 1)
- PHACTR1 (phosphatase and actin regulator 1)
- SLIT2 (slit guidance ligand 2)
- GLIS3 (GLIS family zinc finger 3)
- TPT1 (tumor protein, translationally-controlled 1)
- ZSWIM6 (zinc finger SWIM-type containing 6)
- TLE4 (TLE family member 4, transcriptional corepressor)
- FNDC3B (fibronectin type III domain containing 3B)
- STAU1 (staufen double-stranded RNA binding protein 1)
- RPS6 (ribosomal protein S6)
- GNB1 (G protein subunit beta 1)
- EIF1 (eukaryotic translation initiation factor 1)
- AHNAK (AHNAK nucleoprotein)
- CD44 (CD44 molecule (IN blood group))
- TEAD1 (TEA domain transcription factor 1)
- RPL35A (ribosomal protein L35a)
- NABP1 (nucleic acid binding protein 1)
- ASPH (aspartate beta-hydroxylase)
- ZBTB20 (zinc finger and BTB domain containing 20)
- HLA-C (major histocompatibility complex, class I, C)
- SMYD3 (SET and MYND domain containing 3)
- DCBLD2 (discoidin, CUB and LCCL domain containing 2)
- RBMS3 (RNA binding motif single stranded interacting protein 3)
- E2F3 (E2F transcription factor 3)
- OSMR (oncostatin M receptor)
- RTN3 (reticulon 3)
- ASAP1 (ArfGAP with SH3 domain, ankyrin repeat and PH domain 1)
- RPLP2 (ribosomal protein lateral stalk subunit P2)
- TBCA (tubulin folding cofactor A)
- SMURF2 (SMAD specific E3 ubiquitin protein ligase 2)
- RPL28 (ribosomal protein L28)
- RPLP1 (ribosomal protein lateral stalk subunit P1)
- HMGB1 (high mobility group box 1)
- FUS (FUS DNA/RNA binding protein)
- ABL2 (ABL proto-oncogene 2, non-receptor tyrosine kinase)
- PLSCR1 (phospholipid scramblase 1)
- MT1X (metallothionein 1X)
- BRIP1 (BRCA1 interacting DNA helicase 1)
- CSTF3 (cleavage stimulation factor subunit 3)
- RPL12 (ribosomal protein L12)
- TAS2R14 (taste 2 receptor member 14)
- RALY (RALY heterogeneous nuclear ribonucleoprotein)
- DNAH11 (dynein axonemal heavy chain 11)
- LARP4B (La ribonucleoprotein 4B)
- SDK1 (sidekick cell adhesion molecule 1)
- GOLGB1 (golgin B1)
- UBAP2 (ubiquitin associated protein 2)
- NEDD4L (NEDD4 like E3 ubiquitin protein ligase)
- IL6ST (interleukin 6 cytokine family signal transducer)
- FARP1 (FERM, ARH/RhoGEF and pleckstrin domain protein 1)
- CDKAL1 (CDKAL1 threonylcarbamoyladenosine tRNA methylthiotransferase)
- GBE1 (1,4-alpha-glucan branching enzyme 1)
- RPS21 (ribosomal protein S21)
- IMMP2L (inner mitochondrial membrane peptidase subunit 2)
- RPS24 (ribosomal protein S24)
- KLF12 (KLF transcription factor 12)
- NIPBL (NIPBL cohesin loading factor)
- ACTG1 (actin gamma 1)
- PIBF1 (progesterone immunomodulatory binding factor 1)
- RPL34 (ribosomal protein L34)
- GNAS (GNAS complex locus)
- ZNF804A (zinc finger protein 804A)
- IFITM3 (interferon induced transmembrane protein 3)
- PDLIM5 (PDZ and LIM domain 5)
- RANBP17 (RAN binding protein 17)
- CCND1 (cyclin D1)
- EIF4G3 (eukaryotic translation initiation factor 4 gamma 3)
- SDCBP (syndecan binding protein)
- ZNF432 (zinc finger protein 432)
- IARS1 (isoleucyl-tRNA synthetase 1)
- RPS23 (ribosomal protein S23)
- LOC112694756 (uncharaterized LOC112694756)
- AEBP2 (AE binding protein 2)
- AGAP1 (ArfGAP with GTPase domain, ankyrin repeat and PH domain 1)
- FOXP1 (forkhead box P1)
- PARP14 (poly(ADP-ribose) polymerase family member 14)
- PTPRG (protein tyrosine phosphatase receptor type G)
- ADAM32 (ADAM metallopeptidase domain 32)
- RPL37 (ribosomal protein L37)
- DENND1A (DENN domain containing 1A)
- DEK (DEK proto-oncogene)
- ERRFI1 (ERBB receptor feedback inhibitor 1)
- CANX (calnexin)
- ZCCHC7 (zinc finger CCHC-type containing 7)
- FAF1 (Fas associated factor 1)
- PRRC2B (proline rich coiled-coil 2B)
- ZNFX1 (zinc finger NFX1-type containing 1)
- HERC4 (HECT and RLD domain containing E3 ubiquitin protein ligase 4)
- TANC2 (tetratricopeptide repeat, ankyrin repeat and coiled-coil containing 2)
- ANKLE2 (ankyrin repeat and LEM domain containing 2)
- CASK (calcium/calmodulin dependent serine protein kinase)
